Gene list: Intestine Samples Different Groups GSE137989 1
Species: Mus musculus
Database: Enrichr library RNAseq Automatic GEO Signatures Mouse
Study: GSE137989
Set type: genes differentially expressed between conditions of a GEO RNA-seq study

Up-regulated or higher (250):
2810459M11Rik 4833420G17Rik A930018M24Rik Abcc6 Abtb1 AC149090.1 AC182748.3 Ccr9 Adck5 Adcy7 Adcy8 Adh6a Afp Akr1b7 Ankrd16 Ankrd40cl Appl2 Arl4d Armcx5 Atp5if1 Atraid Atxn1 Avil BC024139 Bcl9
Bin1 Calcoco1 Camk2g Camk2n1 Casp4 Cc2d2a Ccl25 Ccl5 Ccndbp1 Cd244a Cd37 Cd3g Cd4 Cd5 Cd53 Cd55 Cd6 Cdc42ep3 Cdk19 Cdk5rap1 Ces1d Cfap68 Cirbp Clca1 Col3a1
Cox16 Coxfa4l3 Cradd Cry2 Csrnp2 Ctsw Cxcr3 Cyb5a Cyp2c65 Cyp2c66 Cyp3a25 Cyp4f17 D630039A03Rik Dcaf8 Dclk3 Dcn Def6 Dnase1l1 Dtx1 Edn2 Ell3 Hlf Extl1 Faxc Fbxl12
Fbxl20 Fbxl21 Fbxl5 Fcer1g Fhl1 Flacc1 Fmo4 Frs3 Fyb1 Fyn Fzd4 Fzd6 Gas6 Gfi1 Ggact Gimap8 Glipr2 Gm29216 Gm3411 Gprc5c Gsta4 H1f0 Hck Herc3 Hexd
Hip1 Ifitm1 Ift43 Ift46 Il17re Inafm1 Inpp4a Inpp5k Irag2 Itgad Itgax Jaml Kbtbd11 Kifc2 Kit Klhl33 Klk1 Krabd3 Leng8 Lingo4 Lmntd2 Ltb Mab21l4 Mat2b Matk
Mcpt1 Mcpt2 Mcpt4 Mcpt9 Mettl27 Mlxipl Mpeg1 Mrgpre mt-Atp8 Mycbpap Mycn Naip3 Nat8 Ncf1 Neil3 Nek3 Neurl1b Ngef Nit2 Ntn4 Ogt Pcsk4 Pcsk6 Pde9a Pdgfa
Pecam1 Per3 Pex7 Pias3 Pigr Pik3c2b Pipox Pitpnc1 Plekhn1 Pou2af3 Ppp1r18 Ppp4r1l-ps Primpol Prkag2 Prox2 Prrt1 Prss23 Prss8 Prxl2b Pstk Pter Ptgr1 Ptgs1 Pxylp1 Rab19
Rac2 Rapgefl1 Rarres2 Rasd2 Rcor3 Retreg1 Rftn1 Rfx5 Rgs2 Ring1 Rinl Rmdn1 Rnase4 Rnf32 Rorc RP23-220F20.2 Rufy2 S100g Scin Sepsecs Sesn1 Sfxn3 Slc44a2 Slc49a3 Slpi
Slx1b Socs2 Sptssa Srsf5 Sst Stk38 Stoml1 Sult1b1 Sun2 Syde1 Tab1 Tcea3 Tcf7l1 Tcp11l2 Tcta Tef Timp2 Tmem191 Tmem243 Tmem278 Tmem45b Tnfaip8l1 Tnfrsf14 Tnfsf13 Tnk1
Tnrc6a Trdc Trf Trub2 Ttc6 Ugt2a3 Ugt2b36 Usp28 Vamp1 Vamp2 Vasn Vps37d Vstm5 Wdr45 Wdr6 Ypel3 Zbtb4 Zer1 Zfp28 Zfp354a Zfp385b Zfp503 Zfp512b Zmym3 Zmym5

Down-regulated or lower (250):
6430548M08Rik, Abcf2, Acot7, Adgra3, Ahsa1, Ahsa2, Alkbh5, Anks1, Ap1g1, Apba3, Aqr, Arf4, Arid1b, Arl5b, Armc6, Atp2a2, Bag3, Banp, BC017643, Bcl6, Btbd19, Hpca, Calr, Canx, Capg,
Ccdc117, Ccdc134, Ccdc71l, Cct7, Cdx1, Chac1, Chordc1, Chpf, Clasp1, Clec16a, Cops8, Coq5, Cpox, Creld2, Dclre1b, Ddost, Dedd2, Defa17, Defa37, Defa5, Desi2, Dgkd, Dip2b, Dnaja1, Dnaja3,
Dnajb1, Dnajb11, Dnajb2, Dnajb9, Dnajc11, Dnajc3, Dpp9, Dynll1, E2f3, E2f4, Eaf1, Edem2, Eef1e1, Eeig1, Eif2ak3, Eif4g1, Eif4g3, Epb41, Erlin1, Etv5, Eya3, Fam174b, Fbxl19, Fitm2, Fkbp4,
Flnb, Fndc3b, Foxk2, Gbf1, Gfm1, Gm11545, Gm15459, Gm45140, Gorasp2, Habp2, Hdac4, Hdlbp, Heatr1, Helz, Herpud1, Hivep1, Hnf1a, Hoxa3, Hsf1, Hsp90aa1, Hsp90ab1, Hspa1a, Hspa1b, Hspa4l, Hspa5,
Hspa8, Hspd1, Hsph1, Htt, Hycc1, Hyou1, Iars1, Icmt, Ift54, Il6st, Inf2, Ino80e, Ints3, Irak4, Irs2, Jagn1, Kcnc3, Kcnk1, Kctd5, Lbhd1, Lman1, Lman2, Lman2l, Lratd2, Lrp8,
Lrrc59, Luc7l, Mafg, Manf, Mcph1, Med13l, Mfsd2a, Mlec, Morc4, Mrps6, Mst1r, Mtrr, Nav1, Nbas, Ncoa1, Nolc1, Nop2, Nup98, Osbp, P4ha1, P4ha2, Parm1, Pdia4, Per1, Pgs1,
Phf8, Phlda2, Pitpnm2, Plod3, Plxna1, Plxna2, Ppfia1, Ppm1l, Ppme1, Ppp1r10, Ppp1r15b, Prrg4, Psat1, Psme3, Ptges3-ps, Ptgfrn, Ptpn11, Rere, Rhpn2, Rrn3, Rrp12, Rrp9, Ruvbl1, Sart3, Sdf2l1,
Sec14l1, Sec16a, Sec23b, Sec24b, Sec24d, Sec61a1, Sel1l, Septin11, Serp1, Sf3a1, Sfn, Siah2, Sipa1l1, Slc35c1, Slc38a1, Slc38a2, Slc45a4, Slc5a3, Slc7a5, Slc7a6, Smn1, Spcs2, Spry4, Spsb1, Srm,
Srprb, St13, Stip1, Supt6, Syk, Syvn1, Taf3, Tbc1d1, Tbccd1, Tcof1, Tex2, Thap1, Tigar, Tlcd4, Tle4, Tmem214, Tmem248, Tmem33, Tmem39a, Tmem92, Trabd, Trim65, Trmt44, Txlna, Txndc11,
Txnrd1, Ube2g2, Ubfd1, Ubqln1, Ubr2, Ubxn4, Uggt1, Urb1, Usp39, Uspl1, Utp15, Vcp-rs, Vma12, Vstm2l, Wbp11, Wnt11, Xbp1, Xpnpep3, Xpo5, Xpo6, Yars1, Yrdc, Ywhag, Zbtb40, Zfand2a
